# physostigmine-5749

Organism: Homo sapiens
Source: Harmonizome dataset CMAP Signatures of Differentially Expressed Genes for Small Molecules
Set type: small molecule perturbation
Association: gene-small molecule associations by differential expression of gene following small molecule perturbation
Measurement: gene expression by microarray

Increased expression (98):
CACNB1, YIPF2, GDAP1, C22orf46P, ELMO3, SLC16A5, PTCRA, NDST1, FEZ2, PTPN11, KIT, PGAP4, YWHAH-AS1, ADGRL2, PRKAR2B, NFATC1, IQCK, POU4F1, CREM, HTR1F, ACP3, CREBZF, GGT1, ACAN, RHEB,
TJP3, DMBT1, PIGQ, TRIM29, B9D2, RFPL3, CCR4, UCP1, DNAJC16, LDB3, DNAJA4, OPCML, ZMIZ2, XDH, CYP2C9, SKP2, LDLRAD4, FSHB, IL2RG, HRG, CACNA1I, ZCWPW1, SPHK2, SPAM1, PNLIPRP2,
FLVCR2, DNMT3A, KAZALD1, ABHD8, SFRP4, CEACAM21, FGF1, TOM1L2, AAGAB, DNAJB12, ATAD5, WDR55, MEF2C, CD163, EPS8L1, CD33, AKAP5, MTMR8, KYNU, PCOTH, AOC3, GYG2, ENO3, TTC12, TGFA,
INPP4A, FGL2, PAX5, ALOX5AP, FCMR, ADH7, SLC10A1, STS, RPRM, BLTP1, ODAD2, PADI2, HIVEP3, CHST5, SEMA5A, HOXD1, FRMD1, SH3BP2, DNPH1, NDRG2, WDR33, ACO2, ZER1

Decreased expression (98):
ABI3BP, ACVR2B, ALPK1, ANKRD13C-DT, ANP32A-IT1, AP4M1, ARID3A, ATG16L1, BCKDHB, BTBD8, CA8, CDADC1, CDK3, CDK6, CDKN2D, CEACAM4, CEP170B, CES3, CNIH3, CNTLN, CRLF1, CYP2B7P, DBF4B, DCAF13, DEF6,
DNAI4, DPF3, DTX2, EDAR, FAT4, FBXW12, GFPT2, GPR3, GUSBP3, H2AC13, HLA-DQB2, HOXA4, HOXB9, HROB, HYMAI, IFNA14, IL1RAPL2, INPP5E, JAM3, KCTD17, LOC729164, LRP2, MAGEB2, MAP6D1, MILR1,
MVD, MYH15, MYL5, NACA2, NEAT1, NFKBIL1, NPFFR1, NPHS2, NPY1R, NT5M, OTUD3, POM121, POU3F2, PPP2R3B, PRR4, PTK7, PTPRE, RHPN1-AS1, RNF125, RNF19A, RPL13P5, SCN9A, SH2D2A, SLC25A10, SLC38A12,
SLITRK5, SND1-IT1, SNHG3, STAG3L1, SUGCT, SULT4A1, TAF4B, TANC2, TENM1, TIGD6, TRAPPC14, TRIM66, TRMT2A, TRPV1, USP19, VEZT, VN1R1, ZNF137P, ZNF230, ZNF362, ZNF415, ZNF862, ZXDC
